Organism: Homo sapiens
Source: Enrichr library LINCS L1000 Chem Pert
Set type: genes differentially expressed after treatment with a drug or compound
Resource: https://clue.io/

Up-regulated or higher (16):
ADAR, AGRN, AKT1, ATN1, CALM1, CASP6, CCDC144A, CDC45, CDKN2D, DDR1, GCAT, HHEX, LHCGR, MAN2B1, PLS1, TMCO1

Down-regulated or lower (24):
ASAP2 SPAG7 RREB1 BAHCC1 TBC1D1 AFF1 SLC26A1 NFIB NPAS1 NR4A3 MARS1 IDUA SHTN1 TMT1A OPRM1 PRDM5 LAMB4 MFNG DTX2 BRD3OS ADCK2 ITGB5 RADX NPRL3

Set: CPC019 VCAP 24H-BRD-K64099269-10.0
